Organism: Mus musculus
Source: Enrichr library Drug Perturbations from GEO
Set type: genes differentially expressed after treatment with a drug or compound
Resource: http://www.ncbi.nlm.nih.gov/geo/

Up-regulated or higher (298):
1700001O22Rik, 2310011J03Rik, 2510017J16Rik, 2810403D21Rik, 4930423K06Rik, 4930428O21Rik, 4930431F12Rik, 4930447F24Rik, 4933405L10Rik, 5430434N17Rik, 5830410O09RIK, 6530402F18Rik, 9230112J17Rik, 9330184L24Rik, A230038B01Rik, A530030E21Rik, AA511254, AA986695, Abhd16a, Ace, Acer2, Actb, Adam2, Adam33, Amy2a4,
Ano4, Anxa8, Ap1m2, Ap3b1, Appl2, Armc10, Asf1b, Astx5, Asxl3, Atg5, Atp1b3, Atp6v0b, Atraid, B9d1, Bbs9, BC002059, BC022687, BC029214, BC037032, Bcar3, Bcl2l10, Bex2, Brd2, Bri3bp, Btnl2,
C1d, C1galt1c1, C3, C530014P21Rik, C77805, Cacnb2, Calml3, Calu, Cbx4, Cbx6, Cby2, Cd207, Cdc5l, Cdk2, Ces4a, Cfap68, Chrna1, Chrna3, Cipc, Clpp, Cops8, Copz2, Cript, Cstf2t, Ctsb,
Cyp17a1, Cyp2e1, Cyp4f18, Cyp4x1, D3Ertd547e, D630024D03Rik, D7Ertd783e, D8Ertd317e, D930002L09Rik, Daglb, Dcxr, Ddx59, Dera, Dhx15, Dhx36, Dhx40, Dysf, Efcab12, Eif3h, Eif3j1, Eif4g1, Elf3, Elovl5, Emp3, Eno1b,
Eqtn, F13b, Fbxl3, Foxn4, Fut1, Fut7, Gabra6, Galk2, Galnt4, Gbp2b, Gemin5, Glra1, Gls, Gm10421, Gm10776, Gm11783, Gm14419, Gm17494, GM19558, GM19575, Gm36723, Gm9054, Gm9706, Golga7, Golim4,
Gpn3, Gpr34, Gramd1a, Grpel1, Gzma, Hdac3, Hdc, Hgs, Hmces, Hmgb3, Hmgcl, Hrc, Hspbp1, Idi1, Ilf2, Ilk, Impa1, Inpp5d, Jade3, Kcnab3, Kcnq5, Kctd5, Khdrbs3, Kif1b, Kis2,
Kpna6, L2hgdh, Lime1, Lrfn4, Lsm14b, Ltbr, Ly86, Magoh, Mapk9, Matn4, Mbl1, Mfap2, Mid1ip1, Mis12, Morc4, Mpc1, Mrfap1, Mrps18b, Mtmr4, Mtx2, Mybbp1a, Myl2, Nanp, Nbeal1, Ncoa7,
Nfatc2ip, Nop53, Nr2e3, Nt5c, Ntm, Nucleolin, Nxph4, Oard1, Or8b12i, Otos, Pam16, Pask, Pdha1, Pdyn, Peg3, Perp, Pex14, Pik3cg, Pla2g4c, Pold3, Polr1h, Prl3d1, Prr9, Prss3, Psmc3ip,
Rad23b, Rasl11b, Rbm33, Rbx1, Rcvrn, Reg1, Relb, Rfc3, Rfxap, Ric8a, Rnd2, Rnf111, Rnf113a1, Rnpep, Rpl28, Rptoros, Saal1, Scarb1, Scyl1, Sec61g, Septin5, Serpinb9g, Sgce, Siae, Sil1,
Skic2, Slc13a3, Slc18a3, Slc22a5, Slc22a8, Slc23a2, Slc23a3, Slc27a3, Slc29a4, Slc2a8, Slc52a3, Slc6a8, Smo, Smpdl3b, Smyd2, Snx20, Snx4, Spaca9, Spam1, Spry1, Spry2, Spryd4, Srf, Srp54a, Srrt,
Stk38, Swi5, Syt3, Tagap1, Tbc1d22a, Tifab, Timm50, Tinag, Tmc4, Tmem250, Tmprss11d, Tpbpa, Tpcn1, Traf4, Trappc2l, Treml1, Trim54, Tsg101, Tsn, Ttc39c, Tubgcp3, Tusc1, Txn1, Txnrd2, Tyrobp,
Uox, Ush1c, Utp15, Uvssa, Vdac3, Vstm5, Wdr74, Wrn, Xk, Yipf6, Zcchc12, Zfand1, Zfc3h1, Zfp113, Zfp286it, Zfp407, Zfp640, Zfp788, Zfp944, Zfyve19, Zmiz2, Zmynd10, Znrd2

Down-regulated or lower (302):
1500009L16Rik, 1700001G17Rik, 1700028E10Rik, 2610028L16Rik, 2900034C19Rik, 3021401N23Rik, 4632415L05Rik, 4930480K02Rik, 4930500A05Rik, 4930500H12Rik, 4930512B01Rik, 4930544L18Rik, 4933433M23Rik, 5430416B10Rik, 9530006C21Rik, A430005L14Rik, A730056A06Rik, Abcg1, Abhd18, Acd, Ackr3, Acot8, Acp2, Adm, Adnp2,
AI661323, Ak7, Alpk3, Ampd3, Ankrd10, Antxr2, Aox1, Apoa4, Apol8, Arhgap1, Arhgap36, Arid1a, Arih2, Arl6ip1, Arnt2, Arpc1b, Arr3, Atp5mj, Atp9a, AU015536, B230219N05Rik, B230325K18Rik, Bahcc1, Banf2, BB086117,
BC018473, BC094435, Best2, Birc2, Brms1l, Bsdc1, C030040A22Rik, Cat, Ccdc121, Ccdc32, Ccdc97, Ccnk, Cct2, Cd83, Cdc42, Cdc42se1, Cdc6, Cdh11, Cep57, Cga, Chd1, Chrd, Chrm4, Cip2a, Clnkos,
Clp1, Clpx, Clta, Clxn, Clybl, Cngb1, Cntln, Cox5a, Creb3l4, Crybb2, Crygf, Csf3, Cyb5r4, Cybrd1, D15Ertd529e, D630004N19Rik, Dagla, Dbh, Def8, Dlc1, Dlk2, Dr1, Dsn1, Dynlrb1, E230032D23Rik,
Efcab3, Eif1ax, Eif2b1, Eif2b5, Elovl2, Elovl4, Eme2, Eogt, Esyt2, Ezh2, Fbxo8, Fbxw21, Fcgr4, Fgd2, Fgd3, Fhl2, Fkbp3, Fpr2, Fxr2, Gaa, Galc, Gas7, Ggt7, Gigyf1, Glb1,
Glmn, Glrb, Gm14326, Gm4274, Gm6787, Gpatch8, Gpr101, Grin3b, Gstp1, Gtf2f1, Hddc2, Hnrnpa0, Hoxc9, Hsp90ab1, Htr1b, Htr1f, Ifitm10, Igsf11, Ino80, Irx6, Isyna1, Itgb3bp, Katnal1, Kcnip1, Kcnj10,
Kcnj14, Kif1c, Kif2b, Kit, Klf9, Krtap4-16, Lao1, Large1, Lgi1, Litaf, LOC100135765, Lpl, Lrrc2, Ly6g6c, Fez1, Lzts3, Mageh1, Mal, Mbd3l1, Mbd6, Mfrp, Mgat4b, Mid2, Miip, Milr1,
Mindy2, Mrm1, Mrpl10, Mrpl37, Mrps33, Ms4a10, Msln, Myl12b, Myrip, Naa38, Naa60, Nabp2, Nckap5l, Ndufb10, Nectin2, Nek5, Nfx1, Nipbl, Notch1, Nr1d2, Ntrk1, Nudt16l2, Nup42, Osgep, P2rx7,
Pars2, Paxbp1, Paxip1, Pbx1, Pcgf1, Pck2, Pgm3, Phldb2, Pitpnm2, Plekhm3, Plpp5, Plxnb3, Ppil6, Prdm4, Prkn, Prnp, Procr, Prph, Prss32, Ptbp2, Ptcd2, Qki, R74862, Rab1b, Rab5c,
Rbl1, Rbm24, Rbm3, Rbpj, Rdh10, Rdh16, Rfwd3, Rgs13, Ribc1, Rlig1, Rnd3, Ror1, Rps20, Runx1t1, Samd9l, Scrn2, Sdccag8, Sdf2, Sel1l, Selenow, Serf2, Serinc3, Sgpp1, Slamf9, Slc25a3,
Slc37a3, Slc4a5, Slco2b1, Sln, Snx3, Soat2, Sptssb, Srgn, Srst, St6galnac4, St7, Stk10, Syt5, Taco1os, Taf1c, Tbcel, Tbx6, Teddm3, Thsd7b, Tmc6, Tmem269, Tmprss5, Tmsb4x, Tnpo2, Tor4a,
Trim28, Trip4, Trnau1ap, Tsen54, Tsfm, Ttc5, Tuba1b, Tubb2a-ps2, Tubb6, Txndc12, Ubr5, Uchl3, Uchl5, Usp21, Vcp, Vsig10l, Wasf2, Wfikkn2, Wmp, Zbtb17, Zeb1, Zfp207, Zfp280b, Zfp395, Zfp423,
Zfp991, Zranb2

Gene list: vancomycin DB14969 mouse GSE7793 sample 3398
Study: GSE7793
